# GPR176 knockdown 96h A549

Organism: Homo sapiens
Source: Enrichr library L1000 Kinase and GPCR Perturbations
Set type: genes differentially expressed after knockdown, knockout, mutation or overexpression of the named gene
Resource: https://clue.io/

Up-regulated or higher (300):
JPH2, AKAP5, LETM1, TRDN, CRTAC1, CDC16, NKX2-2, ZNF79, H2BC17, RPS15, OXR1, PHF14, OTUD3, H4C8, LOC100134713, LOC399491, FOXO4, POFUT2, CST2, TNFSF11, RPS19, CCT8L2, TLL1, GEMIN6, CHML,
KCNK10, TRPM1, GPR21, FBXO22, EIF3E, STAMBPL1, HHLA2, IGHV5-78, POM121L2, PRKCQ, HTR2A, RPS3A, CABP2, GJC2, SSTR2, LCN1, CST4, LYRM1, REM1, RBBP9, SCARB1, KCNJ5, PREB, MAN2A1, NFE2L1,
LPCAT3, SIRT4, CHST5, SLC7A4, EGF, GABRE, DOC2B, RAB20, RBM26, LOXL3, H2BC21, NTN3, LRRC37BP1, ZBTB18, IQSEC2, CADPS, SIX5, SRD5A3, MTRF1, TONSL, PTPRG, S100A1, DRICH1, SSH3, RARG,
LEP, ENTREP2, ZNF335, MSX2, CDK7, NELFA, LIN37, FOXD2, PPP1R2, ADAMTS8, DRD2, RPE65, ECE1, DAXX, CDC37, FLJ20712, SAP30BP, NSUN6, TBR1, CASP5, PPIL2, OR2F1, HSD17B11, XPO4, BEST2,
CRKL, NHEJ1, H4C13, RNF185, SAFB, GP6, PKD2L2, PROP1, PPIAL4A, TMEM156, JUNB, LLPH, ZXDB, LOC400084, BRME1, SAA3P, NFYA, CBARP, CALCRL, MYCNOS, ATG7, MAD2L1BP, KANK1, PAFAH2, PCDHA10,
FAM186A, FAM163A, C1QL1, CNOT2, PLPPR3, MLLT3, KDM6B, CFB, CNTFR, PVT1, IL15, BLCAP, ALDH3B2, DIS3, RPL7A, DTX2, SMARCA4, CD2AP, DOP1A, PRCP, BORCS6, PROS1, KLF8, EPS8L1, OR3A2,
F11R, SLC38A3, ARHGEF15, TCFL5, PDGFD, PIK3R1, KCNV1, FEM1C, GATA2, RPL8, SLC36A1, TXNRD1, LRRC31, PAQR5, EFNB1, TRIM27, GPR137, H4C2, LOC100130741, ARHGAP11A, TRPA1, MID2, TRIP11, MMD, PLCB3,
RTF1, LTF, CENPE, NFYC, SYNJ2BP, SAMD14, RBM25, TTYH1, CSF1, SPRED2, SVIL, UCP1, PLOD1, FERRY3, MMP11, RNF123, EXTL1, SLC1A4, ST13, LZTS1, SIGLEC8, PCBD1, ZNF711, SIL1, QRICH1,
EPX, EDC3, UBE4A, ARHGEF7, GAB1, GEMIN7, SYTL2, ESS2, QPCTL, PECAM1, CAMKV, TYMP, GPLD1, PRKCG, PIK3R3, CCL1, ZSCAN5A, PDE1C, NOP14-AS1, ARL15, LBX1, LTB4R2, CAB39L, HIPK3, ZBTB22,
STARD13, VRTN, RNASEL, GFRA2, CACNA1E, ANKRA2, UBTD1, CCDC88A, ETFDH, AFP, GTF3C3, TNXB, APC2, MAPK8IP2, FBXW10B, VGLL1, MED25, C2orf42, DHX8, TM9SF3, CCT6A, MCCC2, KRT83, RPS18, PDE1B,
FLJ11710, ZFAND5, MAP3K11, SQSTM1, PTENP1, WNT4, PRDM10, RHEB, PLCL2, DGCR5, TOM1, NMNAT2, TFEC, SYT12, ZNF586, CACNA1S, ZXDC, ZNF217, PICK1, ITPKA, SPSB3, ZBTB1, ANGPT2, UBC, ATP7A,
CSF3, MAPK14, OCEL1, ARSD, TRAP1, NDOR1, STN1, TOLLIP, ATAT1, DCX, H2AC4, ZNF446, VAC14, ARK2N, NPR3, TPO, VCL, NPLOC4, CDC14A, AGAP2, GRM5, IGLV6-57, FLJ13224, CXCR5, HAND2

Down-regulated or lower (300):
ABCF2, ADAM19, ADAM20, ADAM5, ADARB1, ADCY8, ADGRE3, ADNP2, AHI1, AKAP6, AMELY, AMH, ANGPT4, ANO2, ANP32A, AP2A2, APBB1, ARFGAP2, ARHGAP19, ARL6IP4, ARRB1, ASF1B, ATG101, ATP2C2, ATP8A2,
ATR, ATXN7L1, AURKA, AZGP1P1, BARX2, BCOR, BET1L, BIN3, BIRC5, BLMH, BRF1, BTK, CACNA1B, CAMK2B, CAMKK2, CAMSAP1, CCDC28B, CCDC7, CCNB1, CCT7, CD247, CD6, CD8A, CDC20, CDH18,
CEMP1, CENPA, CENPN, CFAP69, CHAD, CHEK2, CIDEA, CLCNKB, CLDN9, COPS3, COPZ1, CORO7, CPE, CRYGA, CSNK1G2, CST8, CYFIP2, CYP4A22, DEPDC1, DGKZ, DHX34, DLG3, DLGAP5, DNAH17, DNAH3,
DPYSL2, DR1, DUT, EBI3, EDIL3, EED, EFHD2, EFR3B, EGOT, ELAVL1, EML2, ERC2-IT1, ERCC8, EVPL, EXOSC2, EXTL3, FAM66D, FANCI, FGF2, FNDC8, FSHR, FUBP3, FUS, FUZ, FXYD2,
GGA2, GPATCH3, GRAMD4, GRWD1, GTF2A2, GTF3C4, GTSE1, GYS2, HAS2, HECW1, HESX1, HNRNPL, HRAS, HS3ST1, HSPA8, HYDIN, IHH, IL36A, IL36G, IMPG2, INSIG1, INSRR, IRGC, ITGAM, IZUMO4,
KCNJ14, KCNS1, KDM3B, KDM4A, KIF14, KIF22, KLRG1, KRABD4, KRT8, LDOC1, LENEP, LGALS14, LINC00342, LOC100131510, LOC100288594, LOC57399, LOC729164, LRRC61, LSM3, LSM4, LSM5, LYRM9, LYVE1, MAGOH, MALT1,
MAN1C1, MAP3K10, MAP7D3, MAT2A, MBL1P, MCM5, METAP1, METTL13, MIF, MIS18A, MKRN7P, MLEC, MORC4, MRM2, MRPL13, MRPS34, MSH6, MTMR8, MUSK, MVB12B, MYL3, MYO6, NAA16, NAGLU, NBPF10,
NCAPD3, NCAPG2, NDUFV2, NMBR, NOS1AP, NPAS3, NRF1, NUP155, OCLM, ODF1, OXCT2, P2RY10, PAPOLA, PARD3, PARPBP, PCDHB6, PEX1, PHF7, PIWIL2, PKD2L1, PLA2G3, PLA2G4A, PLAC1, PLK4, POLA2,
POLR2L, POLR3F, POP7, POU3F4, PRAMEF11, PRELID3A, PRMT1, PSD4, PSG1, PSMA3, PSMD12, PTTG3P, PUF60, RAB11FIP5, RAB22A, RAB3B, RALGPS1, RAP1GDS1, RASSF8, RBM14, RCC1L, RFC2, RFX2, RGN, RNPS1,
RORA, ROS1, RPA1, RPN1, RRM1, RRM2, RSBN1, RUNX2, RXYLT1, SACS, SEMA7A, SETD4, SGPL1, SIM2, SIVA1, SKP2, SLC12A5, SLC16A4, SLC22A7, SLC25A11, SLC37A4, SLK, SMC2, SPAG5, SPDEF,
SPDL1, SPG21, SRP19, SRSF1, STIL, STK39, SUV39H1, SYNGR3, TAF15, TBC1D13, TBC1D29P, TBL2, TEDC2, TERF1, TFDP3, TIAL1, TIAM1, TLE6, TMEM127, TMEM176B, TMEM238L, TOR1AIP1, TP53TG5, TRAIP, TRAPPC8,
TRMU, TRPM6, TSSK1B, TUBA1B, TUBA1C, TUBA3C, U2AF1, UBOX5, UNG, USP7, UTP20, VPS4B, VWA7, WASL, WDR1, WRAP53, ZFP64, ZHX3, ZNF282, ZNF337, ZNF532, ZNF609, ZNF668, ZNF783, ZSCAN12
